Organism: Homo sapiens
Source: Harmonizome dataset Carcinogenome Chemical Perturbation Carcinogenicity Signatures
Set type: small molecule perturbation
Association: gene-small molecule perturbation associations by differential expression of gene following small molecule perturbation
Measurement: gene expression by L1000 assay

Increased expression (22):
- INPP4B (inositol polyphosphate-4-phosphatase type II B)
- STAP2 (signal transducing adaptor family member 2)
- CSK (C-terminal Src kinase)
- JADE2 (jade family PHD finger 2)
- CCNF (cyclin F)
- IKZF1 (IKAROS family zinc finger 1)
- TATDN2 (TatD DNase domain containing 2)
- EPHA3 (EPH receptor A3)
- KCNK1 (potassium two pore domain channel subfamily K member 1)
- CIAO3 (cytosolic iron-sulfur assembly component 3)
- PMM2 (phosphomannomutase 2)
- LCN2 (lipocalin 2)
- PACSIN3 (protein kinase C and casein kinase substrate in neurons 3)
- RAB4A (RAB4A, member RAS oncogene family)
- ST3GAL5 (ST3 beta-galactoside alpha-2,3-sialyltransferase 5)
- MLLT11 (MLLT11 transcription factor 7 cofactor)
- SKIC2 (SKI2 subunit of superkiller complex)
- PIH1D1 (PIH1 domain containing 1)
- CBR3 (carbonyl reductase 3)
- KIF20A (kinesin family member 20A)
- NR1H2 (nuclear receptor subfamily 1 group H member 2)
- PGAM4 (phosphoglycerate mutase family member 4)

Decreased expression (20):
LDHD, CASP7, GNAS, DNAJA3, KDM3A, HSD17B11, CDC20, UBE3C, CCNB1, WASHC4, ZNF586, OXA1L, EIF5, TCTN1, RPS5, EIF2AK3, DHRS7, SSBP2, HMG20B, CTNND1

Set: CRCGN012_HEPG2_24H:I07
(3s,16r,17s)-17-acetyl-3-hydroxy-10,13-dimethyl-2,3,4,7,8,9,10,11,12,13,14,15,16,17-tetradecahydro-1h-cyclopenta[a]phenanthrene-16-carbonitrile 21.08 um perturbation at 24 h in HEPG2 (Carcinogenome)
